LJP005 A549 24H-neratinib-1.11
Homo sapiens, Enrichr library LINCS L1000 Chem Pert

Set type: genes differentially expressed after treatment with a drug or compound
Resource: https://clue.io/

Up-regulated or higher (64):
- SNHG32 (small nucleolar RNA host gene 32)
- CFB (complement factor B)
- EMP3 (epithelial membrane protein 3 (MAM blood group))
- NUPR1 (nuclear protein 1, transcriptional regulator)
- IGKC (immunoglobulin kappa constant)
- IDO1 (indoleamine 2,3-dioxygenase 1)
- PHGDH (phosphoglycerate dehydrogenase)
- ASNS (asparagine synthetase (glutamine-hydrolyzing))
- AREG (amphiregulin)
- HERC5 (HECT and RLD domain containing E3 ubiquitin protein ligase 5)
- ATF4 (activating transcription factor 4)
- MFAP5 (microfibril associated protein 5)
- OASL (2'-5'-oligoadenylate synthetase like)
- SCGB2A2 (secretoglobin family 2A member 2)
- EFHD1 (EF-hand domain family member D1)
- STK10 (serine/threonine kinase 10)
- COMP (cartilage oligomeric matrix protein)
- STC2 (stanniocalcin 2)
- SNAI2 (snail family transcriptional repressor 2)
- SLC1A4 (solute carrier family 1 member 4)
- BEX1 (brain expressed X-linked 1)
- SLC7A1 (solute carrier family 7 member 1)
- THBS4 (thrombospondin 4)
- ASPN (asporin)
- LGALS4 (galectin 4)
- PDZK1IP1 (PDZK1 interacting protein 1)
- S100A2 (S100 calcium binding protein A2)
- PEG3 (paternally expressed 3)
- MICALL1 (MICAL like 1)
- TRIB3 (tribbles pseudokinase 3)
- GARS1 (glycyl-tRNA synthetase 1)
- CFD (complement factor D)
- ATF3 (activating transcription factor 3)
- SOX9 (SRY-box transcription factor 9)
- MT1X (metallothionein 1X)
- FHL1 (four and a half LIM domains 1)
- SDC4 (syndecan 4)
- AK4 (adenylate kinase 4)
- PCK2 (phosphoenolpyruvate carboxykinase 2, mitochondrial)
- TFF1 (trefoil factor 1)
- KANK1 (KN motif and ankyrin repeat domains 1)
- LEFTY1 (left-right determination factor 1)
- GBP1 (guanylate binding protein 1)
- MAFF (MAF bZIP transcription factor F)
- CBS (cystathionine beta-synthase)
- TMEM45A (transmembrane protein 45A)
- CHAC1 (ChaC glutathione specific gamma-glutamylcyclotransferase 1)
- ANXA1 (annexin A1)
- EPB41L3 (erythrocyte membrane protein band 4.1 like 3)
- GATM (glycine amidinotransferase)
- PSAT1 (phosphoserine aminotransferase 1)
- SERPINA3 (serpin family A member 3)
- AQP9 (aquaporin 9)
- RRAGD (Ras related GTP binding D)
- SLC38A1 (solute carrier family 38 member 1)
- VAT1 (vesicle amine transport 1)
- NAP1L3 (nucleosome assembly protein 1 like 3)
- S100A7 (S100 calcium binding protein A7)
- ID4 (inhibitor of DNA binding 4)
- TSC22D3 (TSC22 domain family member 3)
- KLF11 (KLF transcription factor 11)
- GPRC5B (G protein-coupled receptor class C group 5 member B)
- LPL (lipoprotein lipase)
- IFIT1 (interferon induced protein with tetratricopeptide repeats 1)

Down-regulated or lower (27):
GABRE TUBB4B SLC6A14 H2AX NRGN TBX3 DNAJA1 NR2F2 SMYD3 RGS2 LY6E HSPA8 NSDHL PLAT DPYSL2 HSPA5 IGFBP2 ABCC5 HSPH1 PON2 ACSL3 ENC1 SNAP25 PON3 SATB1
TGFBR2 ME1
